Gene set: CRCGN015_HEPG2_48H:F23
Species: Homo sapiens
Database: Harmonizome dataset Carcinogenome Chemical Perturbation Carcinogenicity Signatures
Description: 1h-1,2,3-benzotriazole 33.61 um perturbation at 48 h in HEPG2 (Carcinogenome)
Set type: small molecule perturbation
Association: gene-small molecule perturbation associations by differential expression of gene following small molecule perturbation
Measurement: gene expression by L1000 assay

Increased expression (4):
MAMLD1, TIAM1, STAP2, GNAI1

Decreased expression (2):
- ALDH7A1 (aldehyde dehydrogenase 7 family member A1)
- RHOB (ras homolog family member B)
